Organism: Homo sapiens
Source: CM4AI KOLF21J CRISPRi Gene Perturbation Atlas, Harmonizome

Up-regulated genes (251):
ABCA8, ABCC5, ACSBG1, ACTL10, ADAMTSL5, ADGRG3, AKT1S1, ANKRD55, AREG, ARFGEF1, ARHGAP45, ART1, ASB10, ASB4, ASCL1, ASCL2, ATF3, AWAT2, BACE1, BANF1, BECN1, BFSP2, BMP5, BTBD16, C19orf67,
C5AR2, C7, C8orf74, C9orf57, CA7, CAMP, CBLN3, CBR1, CCDC17, CCDC172, CCDC198, CCDC50, CCL3L3, CCL5, CCT3, CD34, CD3D, CDKAL1, CEP295NL, CFB, CGB3, CGB7, CHD2, CHRD, CHRDL2,
CHRNG, CLCN1, CLEC18B, CLEC4D, CLIC2, CNGB1, CNOT2, CNTFR, COPZ2, CPT2, CPZ, CTAGE9, CTRB2, CYLC1, CYP1A1, CYP3A43, DCLK1, DDX60L, DELE1, DES, DLGAP3, DLX5, DMRT3, DMRTC1B, DPEP3,
DPY19L1, DSPP, EFHD1, ERFL, ERLEC1, EVPLL, EXO1, EXOSC9, F7, FABP9, FAM120A, FAM9B, FANCE, FEM1C, FGF3, FGF7, FGL1, FGL2, FREM2, FSD1L, FXYD2, G6PC1, GALR3, GFRA3, GJA3,
GJB1, GJC2, GNA14, GNG8, GRK1, H1-7, H3C14, HAMP, HAUS3, HHEX, HMGCS2, HMX3, HSPB6, HSPB7, HUS1B, ICAM2, IL22RA1, IL5RA, INPP4A, IRX4, IZUMO3, KCNIP1, KLK2, LAMP3, LEP,
LGALS12, LGALS8, LGI1, LHX3, LIME1, LRFN2, LRRC25, LRRK1, LTB4R2, LURAP1L, LYZ, MAGEC3, MEFV, MEIKIN, MGAT4D, MINAR2, MRPL27, MRPL40, MT1H, MUC22, MYL1, MYL10, MYPOP, NDST4, NPIPB7,
NPIPB9, NRG4, NTN5, ODAPH, OLFM4, OR4D9, OR51L1, OSTN, PCDHB11, PCNX2, PDCD1LG2, PEX1, PHKA1, PHYH, PITX2, PLD3, PMCH, PNLIPRP3, PNMA6E, PNMA6F, POU2F3, POU4F2, PPEF2, PPP1R1C, PPY,
PRKX, PRR18, PRSS33, PSORS1C1, PURB, RAB10, RGS4, RGS9BP, RIMS2, ROPN1L, RPA4, RPL10A, RPS6KC1, SATB1, SAXO6, SCRT1, SDCBP, SDSL, SELL, SELP, SERTM1, SKOR2, SLC22A7, SLC25A34, SLC30A2,
SLC35A5, SLC36A2, SLC39A12, SLC49A4, SLC6A4, SMR3B, SPACA5, SPAM1, SPDEF, SPEF2, SPHKAP, SPI1, SPMIP3, TAS2R30, TBX22, TCAP, TCF21, TGM7, TM4SF19, TMOD4, TNFRSF19, TNNI2, TOP6BL, TPH1, TREML1,
TRIM60, TRIM7, TSPYL1, TSSK4, TUBA3D, TUBD1, UBL3, UCMA, USP20, USP26, VIT, VMO1, VTA1, VTN, WDR64, WNT16, XCL1, XYLB, ZBTB12, ZBTB37, ZDHHC8, ZFX, ZNF132, ZNF471, ZNF677,
ZXDB

Silenced gene: B4GAT1
